Organism: Homo sapiens
Source: CM4AI KOLF21J CRISPRi Gene Perturbation Atlas, Harmonizome

Up-regulated genes (219):
NFIB, RFK, FABP6, VXN, CD86, ACTA2, BMP1, DQX1, PRSS36, HTR6, NAP1L5, TMPPE, SCOC, BTNL2, EOMES, CCDC93, TPPP, PCDHGC4, INHBB, SERPINA11, HLF, MYO1E, TBX20, ST18, CFAP47,
C20orf203, MKRN2, LDHAL6A, CEP85L, P2RX7, TMEM45B, H4C13, STAR, CSF1R, MUC5B, WT1, CDX1, NRN1, CD68, LENG9, RUNX2, GBX2, SPDYE2B, SCART1, MAST2, LVRN, UBA7, SMIM17, MPZL3, SFTPD,
PATL2, STYXL2, PCBP4, OR52E4, KLK4, ABLIM3, SAA1, PTPRH, TBX22, KIAA1217, PRPH, CPHXL, MAMLD1, OAS3, IFTAP, ISL2, MAB21L3, OR10G3, ADGRF1, SCN9A, STMN4, NUDT7, MEIS1, FGR, FAM25G,
WNT4, KCTD16, ANXA2R, ANKZF1, GSTT4, BMP6, TBC1D28, TRPA1, PTTG2, C15orf62, TNNC1, FBXO6, MSANTD1, CBLN3, C19orf38, DIP2C, SPMIP9, SLC25A52, MST1, GPX2, FAM3D, TMIE, GPR37L1, TSTD2, ARHGEF15,
GJA3, RGL4, TEX46, ITIH2, BTBD16, GOLGA6C, POFUT4, CLEC4G, GABRA4, FBXL8, UCMA, TLR5, PLIN1, AXDND1, CLDN16, PKHD1, CYTIP, ZSCAN29, TRIM31, CAMK2B, ATP5MK, NLRP5, SLC37A1, EPHB3, GPRC6A,
TREH, EIF3J, GALR2, APOL1, GNMT, ZC3H12C, CHRD, TRAPPC2, SLX1B, PRODH, TROAP, NYX, TASL, INTS3, PCDHGB4, PCDHB9, NOD2, ABHD1, FZD4, ACSS1, NVL, CEACAM8, STMND1, PGA3, RS1,
HHAT, IL23R, ADRB2, NR1I3, NUTM2G, APOA5, C1QL3, CCDC24, WEE2, CA5A, ANXA13, CHRM1, MEIOSIN, MCPH1, KCNA7, UTS2R, TAS2R31, ZMYND10, TIMP2, ART4, CFAP184, ARPP21, PHOSPHO1, OR9H1, SLC17A6,
GDF9, HOMER2, KCNE2, NPAS4, FOXI2, ABHD11, ANK2, PTPRB, SCAF1, CCDC42, PRDM12, ITIH4, FGD2, P2RY8, ANXA8, FGFBP2, CD177, SMIM43, IER5, RGPD4, ALB, ZNF132, SLC22A16, SH2D1B, ETV7,
CATSPERZ, ZNF710, INSYN1, H4C12, SLU7, ERICH3, MYADML2, FAM110B, PRR20G, PDZD9, HSD17B7, SAXO4, LAIR1, VMO1, CCM2, SLA2, GPR62, UCN, NMUR1

Silenced gene: ACSM1
